# Erythromycin_HS-578T

Organism: Homo sapiens
Source: Harmonizome dataset Tahoe Therapeutics Tahoe 100M Perturbation Atlas
Set type: drug perturbation
Association: gene-drug perturbation associations by differential expression of gene following drug perturbation
Measurement: gene expression by RNA-seq

Erythromycin perturbation in HS-578T cell line (Tahoe Therapeutics)

Increased expression (100):
- GAPDH (glyceraldehyde-3-phosphate dehydrogenase)
- MT2A (metallothionein 2A)
- SERPINE1 (serpin family E member 1)
- STC1 (stanniocalcin 1)
- FTH1 (ferritin heavy chain 1)
- TM4SF1 (transmembrane 4 L six family member 1)
- ITGA2 (integrin subunit alpha 2)
- HSP90AB1 (heat shock protein 90 alpha family class B member 1)
- PABPC1 (poly(A) binding protein cytoplasmic 1)
- MT1X (metallothionein 1X)
- SMAD3 (SMAD family member 3)
- TFPI (tissue factor pathway inhibitor)
- WWTR1 (WW domain containing transcription regulator 1)
- ERRFI1 (ERBB receptor feedback inhibitor 1)
- SQLE (squalene epoxidase)
- ATP13A3 (ATPase 13A3)
- PLAUR (plasminogen activator, urokinase receptor)
- EIF1 (eukaryotic translation initiation factor 1)
- IGFBP7 (insulin like growth factor binding protein 7)
- RPS2 (ribosomal protein S2)
- RPS6 (ribosomal protein S6)
- TUBA1B (tubulin alpha 1b)
- AXL (AXL receptor tyrosine kinase)
- INHBA (inhibin subunit beta A)
- CALM1 (calmodulin 1)
- HAS2 (hyaluronan synthase 2)
- BHLHE40 (basic helix-loop-helix family member e40)
- NPM1 (nucleophosmin 1)
- TOP2A (DNA topoisomerase II alpha)
- ECE1 (endothelin converting enzyme 1)
- VIM (vimentin)
- ARHGAP29 (Rho GTPase activating protein 29)
- KLF7 (KLF transcription factor 7)
- TNIP1 (TNFAIP3 interacting protein 1)
- ARRDC3 (arrestin domain containing 3)
- MKI67 (marker of proliferation Ki-67)
- PHLDA1 (pleckstrin homology like domain family A member 1)
- ELL2 (elongation factor for RNA polymerase II 2)
- TLN1 (talin 1)
- KMT2E (lysine methyltransferase 2E (inactive))
- CENPF (centromere protein F)
- LOX (lysyl oxidase)
- KLF6 (KLF transcription factor 6)
- ICAM1 (intercellular adhesion molecule 1)
- DUSP6 (dual specificity phosphatase 6)
- ANTXR2 (ANTXR cell adhesion molecule 2)
- PFN1 (profilin 1)
- HMGA2 (high mobility group AT-hook 2)
- RPL4 (ribosomal protein L4)
- CSF1 (colony stimulating factor 1)
- RIPK2 (receptor interacting serine/threonine kinase 2)
- PTMA (prothymosin alpha)
- RASA2 (RAS p21 protein activator 2)
- EIF4H (eukaryotic translation initiation factor 4H)
- BZW1 (basic leucine zipper and W2 domains 1)
- NFE2L1 (NFE2 like bZIP transcription factor 1)
- STAT1 (signal transducer and activator of transcription 1)
- LOC112694756 (uncharaterized LOC112694756)
- ITGA5 (integrin subunit alpha 5)
- LGALS1 (galectin 1)
- IFI6 (interferon alpha inducible protein 6)
- SRGN (serglycin)
- RPL18 (ribosomal protein L18)
- H1-4 (H1.4 linker histone, cluster member)
- PRRC2C (proline rich coiled-coil 2C)
- AP2M1 (adaptor related protein complex 2 subunit mu 1)
- DPYSL3 (dihydropyrimidinase like 3)
- RACK1 (receptor for activated C kinase 1)
- H1-0 (H1.0 linker histone)
- TAPBP (TAP binding protein)
- HSPA8 (heat shock protein family A (Hsp70) member 8)
- RBM25 (RNA binding motif protein 25)
- EEF1G (eukaryotic translation elongation factor 1 gamma)
- ITGA3 (integrin subunit alpha 3)
- SLC20A1 (solute carrier family 20 member 1)
- CALM2 (calmodulin 2)
- TIMP1 (TIMP metallopeptidase inhibitor 1)
- PGAM4 (phosphoglycerate mutase family member 4)
- PTBP3 (polypyrimidine tract binding protein 3)
- CD99 (CD99 molecule (Xg blood group))
- CD59 (CD59 molecule (CD59 blood group))
- EFCAB14 (EF-hand calcium binding domain 14)
- NUCKS1 (nuclear casein kinase and cyclin dependent kinase substrate 1)
- MX2 (MX dynamin like GTPase 2)
- POSTN (periostin)
- RPL12 (ribosomal protein L12)
- YBX1 (Y-box binding protein 1)
- TPI1 (triosephosphate isomerase 1)
- ANLN (anillin, actin binding protein)
- HMGB2 (high mobility group box 2)
- B2M (beta-2-microglobulin)
- YWHAZ (tyrosine 3-monooxygenase/tryptophan 5-monooxygenase activation protein zeta)
- FDFT1 (farnesyl-diphosphate farnesyltransferase 1)
- KDELR1 (KDEL endoplasmic reticulum protein retention receptor 1)
- SOCS5 (suppressor of cytokine signaling 5)
- SDC4 (syndecan 4)
- SERF2 (small EDRK-rich factor 2)
- SOX9 (SRY-box transcription factor 9)
- RAB8B (RAB8B, member RAS oncogene family)
- MSMO1 (methylsterol monooxygenase 1)

Decreased expression (100):
- IGFBP3 (insulin like growth factor binding protein 3)
- NDRG1 (N-myc downstream regulated 1)
- CDH13 (cadherin 13)
- COL6A3 (collagen type VI alpha 3 chain)
- CADM1 (cell adhesion molecule 1)
- FNDC3B (fibronectin type III domain containing 3B)
- GBE1 (1,4-alpha-glucan branching enzyme 1)
- SPOCK1 (SPARC (osteonectin), cwcv and kazal like domains proteoglycan 1)
- FBN1 (fibrillin 1)
- TRIO (trio Rho guanine nucleotide exchange factor)
- EXT1 (exostosin glycosyltransferase 1)
- KCNMA1 (potassium calcium-activated channel subfamily M alpha 1)
- HSP90B1 (heat shock protein 90 beta family member 1)
- PSD3 (pleckstrin and Sec7 domain containing 3)
- FN1 (fibronectin 1)
- COL5A1 (collagen type V alpha 1 chain)
- PLOD2 (procollagen-lysine,2-oxoglutarate 5-dioxygenase 2)
- JARID2 (jumonji and AT-rich interaction domain containing 2)
- PDE10A (phosphodiesterase 10A)
- NKAIN3 (sodium/potassium transporting ATPase interacting 3)
- TIMP3 (TIMP metallopeptidase inhibitor 3)
- COL1A2 (collagen type I alpha 2 chain)
- VEGFA (vascular endothelial growth factor A)
- EGFR (epidermal growth factor receptor)
- NALF1 (NALCN channel auxiliary factor 1)
- UBR5 (ubiquitin protein ligase E3 component n-recognin 5)
- RBMS3 (RNA binding motif single stranded interacting protein 3)
- ZSWIM6 (zinc finger SWIM-type containing 6)
- TRPS1 (transcriptional repressor GATA binding 1)
- DPYD (dihydropyrimidine dehydrogenase)
- SLC39A14 (solute carrier family 39 member 14)
- ADAMTS6 (ADAM metallopeptidase with thrombospondin type 1 motif 6)
- LPP (LIM domain containing preferred translocation partner in lipoma)
- ATXN1 (ataxin 1)
- P4HB (prolyl 4-hydroxylase subunit beta)
- TPM4 (tropomyosin 4)
- AGAP1 (ArfGAP with GTPase domain, ankyrin repeat and PH domain 1)
- GOLGB1 (golgin B1)
- COL6A1 (collagen type VI alpha 1 chain)
- GFPT1 (glutamine--fructose-6-phosphate transaminase 1)
- PFKFB4 (6-phosphofructo-2-kinase/fructose-2,6-biphosphatase 4)
- CALD1 (caldesmon 1)
- PTPRG (protein tyrosine phosphatase receptor type G)
- COL7A1 (collagen type VII alpha 1 chain)
- IARS1 (isoleucyl-tRNA synthetase 1)
- ZBTB20 (zinc finger and BTB domain containing 20)
- RAB2A (RAB2A, member RAS oncogene family)
- ASAP1 (ArfGAP with SH3 domain, ankyrin repeat and PH domain 1)
- MTDH (metadherin)
- HIVEP2 (HIVEP zinc finger 2)
- RPL35A (ribosomal protein L35a)
- F3 (coagulation factor III, tissue factor)
- ITPR1 (inositol 1,4,5-trisphosphate receptor type 1)
- SEMA5A (semaphorin 5A)
- PRELID2 (PRELI domain containing 2)
- HSPA9 (heat shock protein family A (Hsp70) member 9)
- TGFBI (transforming growth factor beta induced)
- IER3 (immediate early response 3)
- SMYD3 (SET and MYND domain containing 3)
- RUNX1 (RUNX family transcription factor 1)
- HSPA5 (heat shock protein family A (Hsp70) member 5)
- PTK2 (protein tyrosine kinase 2)
- ABI3BP (ABI family member 3 binding protein)
- UBE2E2 (ubiquitin conjugating enzyme E2 E2)
- SQSTM1 (sequestosome 1)
- MACF1 (microtubule actin crosslinking factor 1)
- FNIP1 (folliculin interacting protein 1)
- ANKHD1 (ankyrin repeat and KH domain containing 1)
- PDIA5 (protein disulfide isomerase family A member 5)
- SPARC (secreted protein acidic and cysteine rich)
- PDE3A (phosphodiesterase 3A)
- SEC61A1 (SEC61 translocon subunit alpha 1)
- SUPT3H (SPT3 homolog, SAGA and STAGA complex component)
- ROBO1 (roundabout guidance receptor 1)
- ACTG1 (actin gamma 1)
- CNTN5 (contactin 5)
- ZFPM2 (zinc finger protein, FOG family member 2)
- SPDYA (speedy/RINGO cell cycle regulator family member A)
- PICALM (phosphatidylinositol binding clathrin assembly protein)
- PDE4D (phosphodiesterase 4D)
- AHNAK (AHNAK nucleoprotein)
- SLC4A7 (solute carrier family 4 member 7)
- TTC3 (tetratricopeptide repeat domain 3)
- GLIS3 (GLIS family zinc finger 3)
- SOD2 (superoxide dismutase 2)
- ANKRD11 (ankyrin repeat domain 11)
- DST (dystonin)
- AFF3 (ALF transcription elongation factor 3)
- ARF4 (ARF GTPase 4)
- GRB10 (growth factor receptor bound protein 10)
- CUX1 (cut like homeobox 1)
- CTNNA1 (catenin alpha 1)
- ASPH (aspartate beta-hydroxylase)
- PDLIM5 (PDZ and LIM domain 5)
- COL6A2 (collagen type VI alpha 2 chain)
- ZFAND3 (zinc finger AN1-type containing 3)
- PPP3CC (protein phosphatase 3 catalytic subunit gamma)
- SLC24A3 (solute carrier family 24 member 3)
- SEC31A (SEC31 homolog A, COPII component)
- NAV1 (neuron navigator 1)
